Organism: Homo sapiens
Source: Enrichr library LINCS L1000 Chem Pert
Set type: genes differentially expressed after treatment with a drug or compound
Resource: https://clue.io/

Up-regulated or higher (98):
- ABCA5 (ATP binding cassette subfamily A member 5)
- ACSBG1 (acyl-CoA synthetase bubblegum family member 1)
- ADCYAP1 (adenylate cyclase activating polypeptide 1)
- AHNAK (AHNAK nucleoprotein)
- AKR1B1 (aldo-keto reductase family 1 member B)
- AKR1C1 (aldo-keto reductase family 1 member C1)
- AP1S1 (adaptor related protein complex 1 subunit sigma 1)
- APOC4 (apolipoprotein C4)
- ARHGDIA (Rho GDP dissociation inhibitor alpha)
- ARHGEF3 (Rho guanine nucleotide exchange factor 3)
- ARHGEF9 (Cdc42 guanine nucleotide exchange factor 9)
- ARPC2 (actin related protein 2/3 complex subunit 2)
- ASGR2 (asialoglycoprotein receptor 2)
- ASH1L (ASH1 like histone lysine methyltransferase)
- ASIC2 (acid sensing ion channel subunit 2)
- ATF1 (activating transcription factor 1)
- ATP2B4 (ATPase plasma membrane Ca2+ transporting 4)
- ATXN10 (ataxin 10)
- AZGP1P1 (AZGP1 pseudogene 1)
- BBIP1 (BBSome interacting protein 1)
- BNC2 (basonuclin zinc finger protein 2)
- BRCA2 (BRCA2 DNA repair associated)
- CACNA1I (calcium voltage-gated channel subunit alpha1 I)
- CANT1 (calcium activated nucleotidase 1)
- CAPG (capping actin protein, gelsolin like)
- CAPZA2 (capping actin protein of muscle Z-line subunit alpha 2)
- CARMIL1 (capping protein regulator and myosin 1 linker 1)
- CASKIN2 (CASK interacting protein 2)
- CCND1 (cyclin D1)
- CCND2 (cyclin D2)
- CCR9 (C-C motif chemokine receptor 9)
- CD163 (CD163 molecule)
- CD93 (CD93 molecule)
- CDK10 (cyclin dependent kinase 10)
- CDKN1C (cyclin dependent kinase inhibitor 1C)
- CEP57 (centrosomal protein 57)
- CFH (complement factor H)
- CHI3L1 (chitinase 3 like 1)
- CHMP6 (charged multivesicular body protein 6)
- CREBL2 (cAMP responsive element binding protein like 2)
- CYP4F11 (cytochrome P450 family 4 subfamily F member 11)
- DAG1 (dystroglycan 1)
- DBI (diazepam binding inhibitor, acyl-CoA binding protein)
- DDX18 (DEAD-box helicase 18)
- DDX4 (DEAD-box helicase 4)
- DHPS (deoxyhypusine synthase)
- DPM2 (dolichyl-phosphate mannosyltransferase subunit 2, regulatory)
- DYNC1LI1 (dynein cytoplasmic 1 light intermediate chain 1)
- ECEL1 (endothelin converting enzyme like 1)
- EHD1 (EH domain containing 1)
- EIF2B3 (eukaryotic translation initiation factor 2B subunit gamma)
- EIF4E2 (eukaryotic translation initiation factor 4E family member 2)
- ELF5 (E74 like ETS transcription factor 5)
- ENDOU (endonuclease, poly(U) specific)
- ERBB3 (erb-b2 receptor tyrosine kinase 3)
- FAM149B1 (family with sequence similarity 149 member B1)
- GHRHR (growth hormone releasing hormone receptor)
- GMPPA (GDP-mannose pyrophosphorylase A)
- GRIN1 (glutamate ionotropic receptor NMDA type subunit 1)
- H2BC4 (H2B clustered histone 4)
- HCN2 (hyperpolarization activated cyclic nucleotide gated potassium and sodium channel 2)
- HEBP1 (heme binding protein 1)
- HEMK1 (HemK methyltransferase 1, mitochondrial release factors N(5)-glutamine)
- HLF (HLF transcription factor, PAR bZIP family member)
- HLTF (helicase like transcription factor)
- HNRNPAB (heterogeneous nuclear ribonucleoprotein A/B)
- HOMER2 (homer scaffold protein 2)
- HOXA11 (homeobox A11)
- HSPH1 (heat shock protein family H (Hsp110) member 1)
- HTR5A (5-hydroxytryptamine receptor 5A)
- IGHM (immunoglobulin heavy constant mu)
- KXD1 (KxDL motif containing 1)
- LRRC14 (leucine rich repeat containing 14)
- MTF2 (metal response element binding transcription factor 2)
- MYBL2 (MYB proto-oncogene like 2)
- NPAS2 (neuronal PAS domain protein 2)
- ODR4 (odr-4 GPCR localization factor homolog)
- PANX1 (pannexin 1)
- PCK2 (phosphoenolpyruvate carboxykinase 2, mitochondrial)
- PNMA2 (PNMA family member 2)
- POLR1HASP (POLR1H antisense, pseudogene)
- POLR3G (RNA polymerase III subunit G)
- PTK2B (protein tyrosine kinase 2 beta)
- RAD50 (RAD50 double strand break repair protein)
- RFC2 (replication factor C subunit 2)
- SLC35F6 (solute carrier family 35 member F6)
- SMC1A (structural maintenance of chromosomes 1A)
- ST3GAL5 (ST3 beta-galactoside alpha-2,3-sialyltransferase 5)
- TAF1A (TATA-box binding protein associated factor, RNA polymerase I subunit A)
- TKFC (triokinase and FMN cyclase)
- ZNF839 (zinc finger protein 839)
- ZNF84 (zinc finger protein 84)
- ZNF93 (zinc finger protein 93)
- ZNHIT1 (zinc finger HIT-type containing 1)
- ZNRF4 (zinc and ring finger 4)
- ZP2 (zona pellucida glycoprotein 2)
- ZPBP (zona pellucida binding protein)
- ZRSR2 (zinc finger CCCH-type, RNA binding motif and serine/arginine rich 2)

Down-regulated or lower (85):
- ACADL (acyl-CoA dehydrogenase long chain)
- ACO2 (aconitase 2)
- ACTL8 (actin like 8)
- ADCY2 (adenylate cyclase 2)
- ADI1 (acireductone dioxygenase 1)
- AKT1 (AKT serine/threonine kinase 1)
- ALDH18A1 (aldehyde dehydrogenase 18 family member A1)
- AOX1 (aldehyde oxidase 1)
- ARHGAP33 (Rho GTPase activating protein 33)
- ASCC3 (activating signal cointegrator 1 complex subunit 3)
- ASRGL1 (asparaginase and isoaspartyl peptidase 1)
- ATP5MJ (ATP synthase membrane subunit j)
- ATP8A1 (ATPase phospholipid transporting 8A1)
- B9D2 (B9 domain containing 2)
- BAD (BCL2 associated agonist of cell death)
- BRD3OS (BRD3 opposite strand)
- C2CD2 (C2 calcium dependent domain containing 2)
- CAP2 (cyclase associated actin cytoskeleton regulatory protein 2)
- CARS2 (cysteinyl-tRNA synthetase 2, mitochondrial)
- CD8B (CD8 subunit beta)
- CDKN2D (cyclin dependent kinase inhibitor 2D)
- CHD8 (chromodomain helicase DNA binding protein 8)
- CNOT3 (CCR4-NOT transcription complex subunit 3)
- CNOT8 (CCR4-NOT transcription complex subunit 8)
- COMMD4 (COMM domain containing 4)
- CPM (carboxypeptidase M)
- CPOX (coproporphyrinogen oxidase)
- CSGALNACT2 (chondroitin sulfate N-acetylgalactosaminyltransferase 2)
- CSNK1G1 (casein kinase 1 gamma 1)
- CUL4A (cullin 4A)
- CXXC1 (CXXC finger protein 1)
- CYP2A7 (cytochrome P450 family 2 subfamily A member 7)
- CYTH1 (cytohesin 1)
- DAPK1 (death associated protein kinase 1)
- DHRS7 (dehydrogenase/reductase 7)
- DTX2 (deltex E3 ubiquitin ligase 2)
- ELOC (elongin C)
- GJA4 (gap junction protein alpha 4)
- GOLT1B (golgi transport 1B)
- GPATCH3 (G-patch domain containing 3)
- GRID2 (glutamate ionotropic receptor delta type subunit 2)
- H1-10 (H1.10 linker histone)
- HBB (hemoglobin subunit beta)
- HNRNPA3 (heterogeneous nuclear ribonucleoprotein A3)
- HSPG2 (heparan sulfate proteoglycan 2)
- IFI44L (interferon induced protein 44 like)
- IFNGR1 (interferon gamma receptor 1)
- IFNW1 (interferon omega 1)
- IGFBP1 (insulin like growth factor binding protein 1)
- IL22RA1 (interleukin 22 receptor subunit alpha 1)
- JUN (Jun proto-oncogene, AP-1 transcription factor subunit)
- KAZN (kazrin, periplakin interacting protein)
- KCNK15 (potassium two pore domain channel subfamily K member 15)
- KIAA0753 (KIAA0753)
- KRT84 (keratin 84)
- MAP3K7 (mitogen-activated protein kinase kinase kinase 7)
- MVB12B (multivesicular body subunit 12B)
- NFIB (nuclear factor I B)
- NOL8 (nucleolar protein 8)
- NRG1 (neuregulin 1)
- NRTN (neurturin)
- NTRK2 (neurotrophic receptor tyrosine kinase 2)
- NUMA1 (nuclear mitotic apparatus protein 1)
- PLXNC1 (plexin C1)
- PMS2P5 (PMS1 homolog 2, mismatch repair system component pseudogene 5)
- PPFIBP2 (PPFIB scaffold protein 2)
- PPIA (peptidylprolyl isomerase A)
- PPP1R7 (protein phosphatase 1 regulatory subunit 7)
- PTPN21 (protein tyrosine phosphatase non-receptor type 21)
- PYGL (glycogen phosphorylase L)
- SEC23A (SEC23 homolog A, COPII component)
- SKP1 (S-phase kinase associated protein 1)
- STAT5B (signal transducer and activator of transcription 5B)
- THAP11 (THAP domain containing 11)
- TIMM17B (translocase of inner mitochondrial membrane 17B)
- TOX4 (TOX high mobility group box family member 4)
- TUBB6 (tubulin beta 6 class V)
- UFM1 (ubiquitin fold modifier 1)
- WDR83OS (WD repeat domain 83 opposite strand)
- WIPI1 (WD repeat domain, phosphoinositide interacting 1)
- WWOX (WW domain containing oxidoreductase)
- ZNF10 (zinc finger protein 10)
- ZNF821 (zinc finger protein 821)
- ZNF83 (zinc finger protein 83)
- ZWILCH (zwilch kinetochore protein)

Gene list: CPC012 ASC 24H-ossk 647368-10.0
